BRD-K45874102
Homo sapiens, Harmonizome dataset LINCS L1000 CMAP Chemical Perturbation Consensus Signatures

Set type: small molecule perturbation
Association: gene-small molecule associations by differential expression of gene following small molecule perturbation
Measurement: gene expression by L1000 assay

Increased expression (261):
CBR1, HSP90B2P, ITGB5, STK25, SPTBN2, STX1A, ETS2, NUP62, HDLBP, TUBA4A, PRKD2, UCHL1, DBNDD1, SLC3A2, TFAP2A, MEX3D, CHMP2A, TOP6BL, CRLF1, TALDO1, INF2, RAD9A, NOS1AP, ZBTB7B, SPTLC2,
GSTM2, DDIT4, RUVBL2, DDN, LIG1, NDUFA10, SBF1, MEF2D, COPS8, GNB1, NDUFA3, FARP2, GSTP1, SOX4, RPS20, MARK2, ZFTRAF1, IMPA2, GORASP2, PLEC, PLEKHM2, EI24, C2CD2L, HSPA1A, THAP4,
LRRC8E, OBSL1, PILRB, ICAM3, CTNNBIP1, MVD, RAB11FIP5, TSEN34, CAPN10, FEV, CPSF1, SYMPK, CDK2AP2, TMEM151B, DUSP8, PSMD1, ITGB3, PPP1R7, TMBIM1, COL17A1, AAMP, GSTM1, MDH2, TSC22D3, NDUFV1,
CEBPB, PRPF31, IRS2, EIF3F, PTOV1, RHOD, RPL18, LILRA3, SLC9D1, SGK2, DPP3, CTSD, IL22RA1, STK16, MARK4, KDM2A, AMPD2, RAB3D, SLC35H1, FKBP2, RPS27A, GTF2IRD1, RPS27, ACTN1, PLXNA2,
TICAM1, FTL, DNAJA4, GMPPA, DEAF1, GIGYF2, SIX5, SGSM3, SPARC, ANKZF1, BHLHE40, MYO1E, VEGFB, AMBRA1, PASK, NPIPA1, ARHGEF5, SREBF2, ZNF408, KLHL21, STIP1, RPL28, RAB17, UNC93B1, RFC2,
PAQR4, SLC29A2, SCRIB, ARPC1A, IFNB1, RPL29, LAMTOR2, VCP, VRK3, AP5Z1, DGAT1, CAMKV, PLK3, P4HA2, NCF1C, SYN1, ELK1, CDC37, IER5, KIAA0513, SIAH2, QDPR, SERPINE2, AKR1B1, PLPPR2,
PLXNA3, KDM5B, CRY2, SMG5, CYTH3, EIF4H, DGKD, BDH1, HSPBP1, ATG4B, PMM1, RNF25, RIPK2, ZNF250, DVL1, TELO2, CD70, RAE1, PORCN, CDV3, ZMIZ2, PPP1CA, ABCB8, FBXL18, RASSF7,
DNAAF5, MEF2C, SF3B4, GUK1, NOC2L, TBC1D1, CHRNE, NR1I2, SNED1, EDA, KMT2A, LILRB3, NELFCD, KLC2, ARPC2, HMGA1, LRRC42, BMP6, POLR2J, TRIM25, SAMD9, HSPA6, GRAP, TMEM8B, INTS1,
CDKN2B, ELOB, DDX27, PRDX1, NBEAL2, HTATIP2, ZNF473, CLIP3, C5AR1, FAM117A, FMR1, DCX, POLR2E, SLC7A5, TNS3, CCDC85C, TMEM164, SND1, PRKCD, NFIL3, BLCAP, PKP3, CLDN6, KDELR1, MCF2L,
SERF2, PGD, HSD17B12, C14orf132, PDGFRB, RHBDF2, KLK10, CDC42EP2, CDT1, PPP2R1A, KCNK7, PPP1R14B, LTA4H, SCN3B, SSH3, SH3BP2, BSN, PDAP1, LILRB1, AREG, RASA4, SEPTIN11, SLC1A4, PPP1R13L, RIPK4,
STX11, LRPAP1, KAT5, HP1BP3, CLDN3, EPPK1, ATG13, U2SURP, L3MBTL1, MAP3K10, NOP53

Decreased expression (234):
DENND1B, TCEAL1, GLOD4, FPGT, CDC7, HS2ST1, EXOG, KAT2B, TAF1B, RARRES1, CPB1, TMEM131L, F8, CBLIF, CCL8, STEAP1B, TRAPPC13, HSDL2, HMGN4, CYP2U1, WWOX, C1QA, TMEM14A, SACS, ZMYM4,
ACAP1, ZDHHC17, RAB8A, OPA1, MEAF6, HERC3, DHRS7B, CDC14B, A4GNT, BPNT1, ACTR8, C1QB, NAE1, GRIA4, METTL4, APIP, FYB1, CLCN5, PROX1, DNAJC12, DCHS1, OXSR1, CD7, EIF4E, PLA2G3,
HAS2, KISS1, HLA-DRB6, ZBED8, YTHDC2, EOGT, FGF12, RIMS2, MAN2B1, CNTRL, NHLRC2, KCNK3, STXBP3, DNAJB14, ZCCHC10, MSH4, EMILIN2, STX8, NOVA1, COQ3, GOSR1, NSUN6, SMC5, ATAD5, PAFAH1B1,
ZNF23, CILK1, SCN9A, TCP10L, RBL1, VLDLR, FAM13B, TRPC4, FGF20, ZNF180, TBK1, NLGN1, BCAP29, PKD1L1-AS1, PKNOX2, CHST11, APOOL, RNASEH2B, CLASP2, C10orf88, ZMYM1, ZNF257, CMA1, FAM114A2, DSCC1,
KCTD3, ZFYVE16, CYSLTR2, CRYGB, HS3ST3B1, TMEM165, MRPL35, SCN1A, TWF1, SCN7A, TRIAP1, FGF4, TRMT44, CDKL1, SBSPON, FERRY3, CEP295, MC2R, TRPC3, PHACTR2, TRMT1L, NKG7, ENPP4, MINPP1, MAP2K6,
SEZ6L, RAG2, QTMAN, NEK1, C1GALT1C1, NCF4, NUP107, SUOX, MAK16, ROCK2, NIPSNAP3B, CXCL13, SLF2, NAT1, CCT6B, PDSS2, LCP1, GOLIM4, TMX1, PRR15L, WNT2B, SLITRK3, CCDC47, STAC, LOC100130331,
WIPF1, ASTN1, LDLRAD4, NPY6RP, ADAM23, PHYH, SIGLEC1, FAM234B, CTSW, ZBTB20, THNSL1, PUS7L, AVPR2, ZSCAN9, C9orf40, SIRPG, IFT27, GAA, HCLS1, TTC19, TOR1AIP1, DCAF1, RS1, OPN1SW, SRPK2,
OIP5, ZFP37, GDAP2, TNMD, CFAP68, GNAT3, PPP1CB, FBXO4, LY6G5C, PHLPP2, CST4, BBS4, APOBR, PCP4, RBX1, IQCH, CYP17A1, MID1, SOCS3, NCBP3, ZNF248, SLC4A7, NR1H4, EFHC2, EMC6,
GLCE, KCNK10, SLC9A2, ABCA8, ANGEL2, HDAC4, BTBD7, VCAM1, TEX13A, EPHA3, KPNA3, BTG4, RBM28, FAM169A, TAS2R9, GALR1, CENPQ, TASOR, TDG, ATP1A2, TEX13B, ATP8B4, DEPDC1, KIF18B, PPFIBP1,
TRAT1, C5orf15, MOB1A, H4C1, TMEM147-AS1, PPBPP2, SAMSN1, GNG10, FKTN
